# ZBTB34

Organism: Homo sapiens
Source: CM4AI KOLF21J CRISPRi Gene Perturbation Atlas, Harmonizome

Up-regulated genes (244):
ABCA13, ACKR1, ADAMTSL4, ADGRF5, AGTR1, AGXT2, AHCY, ALX4, ALYREF, ANKRD34A, ANO3, APOL1, ARL13A, ARNT, ARR3, ASXL2, ATOH7, BIRC3, BIRC7, BPIFC, BTNL3, C11orf87, C17orf114, C1orf105, C1QL3,
C3orf49, CAPN12, CARD16, CATSPERH, CBS, CCDC42, CCER2, CCL1, CD6, CD69, CDHR5, CFAP161, CFAP45, CGN, CHRNB3, CISH, CKMT1A, CPA4, CRHBP, CRYBB3, CRYBG3, CSTA, CUL7, DDX43, DGKQ,
DHRS9, DLK2, DNAAF1, DNAAF6, DNAI7, DOC2B, DQX1, DYNLRB1, EGFL8, EHD2, ELOVL3, EMD, EMX2, ENDOU, EPGN, ERFL, ETV7, EVPL, FAM163B, FAM209A, FATE1, FCAR, FCN3, FGB, FGFBP2,
FOXA2, FOXR1, GATA4, GATA5, GC, GDF6, GFAP, GPR21, GPR4, GTF2H2, GUCY2D, GULP1, HBA2, HBG2, HEATR9, HIC1, HIGD2B, HNF4A, HPCAL4, HRG, HSPB2, HTR1B, IL11, IL1R1, IL31RA,
IL33, IL40, IL5RA, IP6K3, IRX1, ITGB2, ITIH6, KAT7, KCNA4, KHDC3L, KNG1, KRTAP5-10, LHCGR, LIMS3, LIPE, LITAFD, LIX1, LMOD2, LOXL4, LRRC24, LRRC3C, LRRC70, LTB, LUZP4, MAGEB2,
MAJIN, MAN1A1, MAP3K7CL, MEFV, MEIS1, MMP3, MOG, MS4A12, MYEOV, NBPF12, NEK9, NOTCH2, NPIPA9, NPIPB7, NR0B1, NUDT16, OC90, ODAPH, OGG1, OLIG3, OR2A1, OR51B5, OR6B1, OR6C75, OR7A17,
OR7C1, OTOP1, PATE4, PATJ, PBOV1, PCDHA7, PCDHA8, PCDHGA12, PCDHGA3, PDE6C, PDK4, PGAM1, PKP1, PLCD3, PLPPR5, PRB4, PRH1-TAS2R14, PRKDC, PRR35, PRRT4, PRSS33, PRSS51, PTGDR2, PTPRC, RAB44,
RAE1, RAMP1, RASA3, RASL11A, RC3H1, REC114, RERGL, RNF113B, ROR2, RPA4, RTL5, RTN4RL1, SCN10A, SIM1, SLA, SLC30A8, SMARCD3, SOS2, SPAG6, SPATA31E1, SPATA9, SPATS1, SPEM1, SPIB, SPINK14,
SPMIP6, SPRR2A, STKLD1, STOML3, STRC, STX11, TACR2, TBCD, TBX1, TBXT, TCP11L2, TEKT1, TEX12, TEX13C, TEX26, TEX261, TGM7, TIGD3, TM4SF20, TMEM139, TMEM212, TMEM71, TMPRSS11D, TNFRSF13B, TRIM74,
TRPM2, TSHZ1, TSSK4, TTC22, TUB, TWIST1, UCP3, UTS2R, VCAM1, VPS4B, VWA7, WASHC4, WFDC13, WTAP, ZDHHC23, ZNF212, ZNF436, ZNF735, ZNF780A
